Organism: Homo sapiens
Source: Harmonizome dataset Carcinogenome Chemical Perturbation Carcinogenicity Signatures
Set type: small molecule perturbation
Association: gene-small molecule perturbation associations by differential expression of gene following small molecule perturbation
Measurement: gene expression by L1000 assay

Increased expression (23):
CCL2, SPAG4, BMP4, ST6GALNAC2, ACAA1, TIAM1, ABL1, CORO1A, RPS6KA1, IKZF1, CD53, SNX7, GSTZ1, PLEKHJ1, MKNK1, PHKG2, TGFB3, PCK2, DDX41, PLA2G15, NFKBIE, NR2F1, CDK5

Decreased expression (20):
- SCYL3 (SCY1 like pseudokinase 3)
- ACOT9 (acyl-CoA thioesterase 9)
- HSPA1A (heat shock protein family A (Hsp70) member 1A)
- PPP2R3C (protein phosphatase 2 regulatory subunit B''gamma)
- TSPAN3 (tetraspanin 3)
- CBR3 (carbonyl reductase 3)
- CDK2 (cyclin dependent kinase 2)
- DECR1 (2,4-dienoyl-CoA reductase 1)
- STXBP3 (syntaxin binding protein 3)
- NCK2 (NCK adaptor protein 2)
- POLA1 (DNA polymerase alpha 1, catalytic subunit)
- THAP11 (THAP domain containing 11)
- RBBP7 (RB binding protein 7, chromatin remodeling factor)
- NRIP1 (nuclear receptor interacting protein 1)
- APOO (apolipoprotein O)
- ANXA5 (annexin A5)
- MTMR6 (myotubularin related protein 6)
- RELB (RELB proto-oncogene, NF-kB subunit)
- ABCA5 (ATP binding cassette subfamily A member 5)
- EZH2 (enhancer of zeste 2 polycomb repressive complex 2 subunit)

Gene set: CRCGN015_MCF10A.TP53.M_24H:O09
indometacin 11.07 um perturbation at 24 h in MCF10A.TP53.M (Carcinogenome)
